Set: Dihydrodeoxygedunin
Species: Homo sapiens
Database: Enrichr library LINCS L1000 Chem Pert Consensus Sigs
Set type: genes differentially expressed after treatment with a drug or compound
Resource: https://maayanlab.cloud/sigcom-lincs/#/Download

Up-regulated or higher (249):
ABCA6 ACD ACKR3 ACOT9 ADA ADAM9 ADAMDEC1 ADH1A ADIRF AGT AGTR1 AHR AHSG AKR1C4 ALPP AMBP AMIGO2 ANO1 APBB2 APCS APOBEC3B APOC2 APOC3 APOLD1 AQP1
AQP9 AREG ARHGDIB ASCL1 ATP13A3 ATP6AP2 AZIN1 BAALC BCAR3 BGN BPGM C1QB C1QL1 C3 C6 C9 CA2 CBS CCDC68 CCDC86 CCL7 CD40 CD58 CDC20 CDH1
CENPX CEP57 CFHR2 CFHR4 CFHR5 CIB1 CKLF CLU COG2 CP CPB2 CPS1 CPT1A CUX2 CYP1A1 CYP26B1 CYP2C8 CYP3A4 DCXR DHRS9 DLK1 DPY19L4 DYNLT1 E2F2 EFHD1
EGLN3 EPCAM EPOR EREG ERLIN2 ETNPPL EZR F9 FAIM FASN FEZ1 FGB FGL1 FKBP1B FMO3 FTH1 FTSJ1 FXYD2 GATM GC GCLC GMNN GOLT1B GPX2 GRB7
GRP HADHB HILPDA HMGCS1 HMGCS2 HOPX HPR HPX HSD11B1 IGFBP1 IL1A INHBB INSIG1 IPO5 ITIH1 ITIH3 JADE3 KCNJ16 KIF13B KRT15 KRT17 KRT23 KRT7 LBP LECT2
LIMA1 LMO2 LRRC40 MAGEA3 MAGEA6 MAGED2 MCAM MET METTL1 MLPH MT1E MT1F MT1H MT1HL1 MT1M MT1X MYL9 NDUFV2 NKX2-2 NT5E NTRK2 NXT2 OFD1 OGFOD3 OLIG2
ORM1 PAPSS2 PAX5 PDE4B PDLIM1 PDZK1 PEX19 PFN2 PIP PIR PLA2G12A PLK1 PLPP3 PLPPR1 PLS1 PLVAP POLR2K PPARD PPBP PRDX2 PRMT3 PROM1 PSMD2 PTHLH PTK2
PWP1 RAB13 RAB20 RBBP7 RBBP8 RBM3 REG3A RFNG RIN2 RPA3 SCG3 SCG5 SCGB1D2 SCGB2A2 SCRG1 SDC4 SEC14L1 SEC14L2 SERPINA6 SERPINB1 SERPINC1 SH3BP4 SHB SKP1 SLC19A2
SLC1A3 SLC25A15 SLC25A32 SLC2A10 SLC35G2 SLC38A4 SLC39A8 SNRPG SORL1 SOX9 SPA17 SRC SRGN SRI STAT6 SULT2A1 SUV39H1 SYBU SYNGR3 TCTA TFAP2A TFR2 TIMM17B TIMP4 TKTL1
TM4SF4 TMED5 TMT1A TNFAIP6 TNS3 TRIM13 TRPS1 TSC22D3 TSPAN12 TSPAN13 UGDH UGT2B4 USP11 UXT VAMP3 VAMP8 VEGFA VEGFC VPS72 VWF XYLT1 YWHAE ZNF226 ZNF395

Down-regulated or lower (245):
PRKAR2B, ABL1, LSM5, IL2RG, AOC1, MNDA, IFI6, LAMA2, CEMIP, CALD1, NDNF, LY6E, RBM34, NR2F2, CAP2, TGFBR2, UQCRFS1, GNA14, SYNE1, RASA4, CCSER2, PRG2, BEX3, ISLR, TPSAB1,
SULT1A1, DACH1, TNNC1, BASP1, LGR5, HSD17B11, SLPI, MSRB2, SMPDL3A, SERPINE2, SFRP4, ZEB1, IGFBP2, NOX4, PDZK1IP1, PCSK5, OLFM4, SLC47A1, KLK7, DDR2, ANK2, PRKCA, RIPOR2, ZNF106, EPHX1,
CDKN1C, NUPR1, FYB1, DAB2, NPC2, ITGA4, UQCRH, PMP22, RNF130, ARHGEF3, CPA3, MSLN, ACE2, EPB41L3, MCOLN1, DES, MAP4K4, SLC7A7, TST, SH3GLB2, ATXN7, CLIC5, TCEAL9, SLC26A2, OGN,
BRD2, EHBP1, EIF3A, TUBB6, SEMA3C, CDK19, ZDHHC6, NAV3, DCN, MAF, CLC, SGK1, GASK1B, RGS2, COLEC12, P3H2, CYP4B1, CITED2, TNNC2, BIN1, PBLD, TTN, CCR2, MEIS2, GULP1,
SULT1C2, HMOX1, TPM2, CELF2, LGALS2, PLN, GNAS, GOLGA8A, FGF13, ANXA1, RTN3, FOSB, DPYSL2, COL4A5, FAP, KLF4, GCNT3, MYL1, MTA1, CAPN3, CXCL12, PRUNE2, ANK3, NUP85, CUBN,
MRPS16, PIEZO1, TEX10, FRZB, COQ8A, LBH, HSPH1, LTA4H, FLRT3, SVIL, SFRP1, AHNAK, SCO2, DNAJB1, EEIG1, PEG10, HPGD, MLXIP, MX2, FCGR3B, CALML4, PFKM, CYBB, ANKRD11, MRPS2,
FLRT2, CDH2, CLTB, FAM111A, PRELP, DNAJC7, HSPA6, IFIT1, STK38, LRP2, TCN1, FBXL7, SEMA3B, CUX1, BRD4, ASNS, PCP4, PGAM1, IGF1, SLC44A4, INPP5F, PGD, ESYT1, PTN, HBB,
MOXD1, SRRM2, TSPAN8, SOX11, RRS1, IFI44L, MARCKS, GALNT12, ACTC1, ACSL5, LIMCH1, CYCS, LGALS3BP, TPSB2, NHERF1, LCP1, BSCL2, TRIM14, GABRE, MGP, RFX5, PCNT, BBOX1, MBNL2, TBL1X,
ATXN1, CDC42EP3, FOLR1, HLA-DQA1, FBLN5, IFI44, AQP3, CFI, RAB5IF, STUB1, BNC2, JPT1, SLC7A8, FAM171A1, POLR2I, ARHGAP15, CD2, PDLIM2, PRKCB, ALOX5, PAK1, PRNP, TRANK1, PEG3, WT1,
FBLN1, HEPH, TSPYL5, FMO1, ARPP19, RARRES1, ID1, WDTC1, ITPR3, ODC1, ATP8A1, TPD52L1, NR2F1, HOXC6, DHRS2, YME1L1, TKT, RETREG1, PCDH9, HIGD2A
